DPF2 (DataSet_02_14)
Homo sapiens, KnockTF

Method: differential expression after knockdown or knockout of a transcription factor or cofactor; direction is not given

Most changed genes, in the source's order (500):
STAB2, CREB3L3, EBI3, SNAP91, CHIT1, KMO, PSG4, XAF1, MUC6, ATP6V1G2, MDFI, ZNF385B, ABCC3, DPYSL5, ST8SIA5, KLK4, SLC25A27, NOS1, B3GAT1, PLD5, DPP6, EPS8, AMDHD1, IL1RAP, ESR1,
SMYD1, MYO7B, CLU, CYP17A1, KCNQ2, TMEM132B, PCDH7, ARPP21, GPR20, NID1, ELSPBP1, CACNA1C, ADAM12, MOG, OSCP1, LSP1, PMEPA1, NECTIN4, DNAH10, CRIP1, IL7R, BMPER, INMT, KLK15, TRPM3,
DOCK1, FRY, CACNB4, SAMD11, SMAD9, KCNC2, DTX3, MGLL, PLXDC1, PPARGC1A, KLK3, SLC22A8, PI16, RNASE6, MED12L, PLCB4, SLC47A1, LRRC19, BMP7, SGCB, OR6M1, FGF8, CHRNA3, MYO3A, SVOPL,
SIGLEC15, HSD3B1, CYP46A1, ISM2, LRGUK, CLDN2, TF, FZD3, LOC339803, CD101, RAET1K, NKG7, APOA2, NID2, GABRA4, MAGEA10, SGCE, LEFTY2, DCLK2, FAM180A, GEM, GGT6, HLA-DRA, GPR142, CRIP3,
MSR1, CAP2, CALD1, HEG1, GRHL2, PAQR5, CDH13, ADAMTS12, TUB, KRT78, TNFSF15, ARMCX4, PPAN-P2RY11, LOC344967, NMRAL2P, SLC1A7, GBP3, RRAGD, DHRS9, RFX4, KCNS1, SELPLG, NRXN3, HLA-F, IGFBP3,
TFAP2C, NRP1, NTN3, ATP10D, SLC22A1, HCK, IL6R, SIGLEC6, ST3GAL6, BCL11A, LRRC4, SLC13A5, ZMYND15, SLC6A1, CTNNA3, MYL7, CTTNBP2, CCN6, OAS1, NR4A3, CCDC144BP, ALPP, ARSI, ZFP28, ZFP91-CNTF,
CCDC68, CNTNAP2, TNFSF8, MUC5B, BFSP1, SLC5A10, LAMC2, ACTL6B, MSH4, SLC6A4, APOA4, VWF, RORC, EPHA1, HMGA2, FGD5, SLC6A20, GRIK3, GRM5, SYNPO2, PLA2G4E, OR2C3, LTA, UPP1, SMO,
RNF112, ARHGEF4, NRG2, OSGIN1, CELSR1, SLC4A4, NECAB2, B4GALT6, CPM, DIP2C, KCNMB2, NEFL, SLC6A12, POU4F3, SULF2, TSSK2, JAM2, ATP8B1, GNAT2, CMTM5, EVC, GRAMD1B, FGFR2, HNF4A, KIR3DX1,
CHN2, CPE, GALNT3, CRISPLD1, F13A1, EPSTI1, THNSL2, ABI3BP, PM20D1, ALDH7A1, PCLO, ZNF492, TYROBP, OR10K1, SCNN1A, GBX1, AP1M2, AMOTL2, DNAAF8, APOA1, LFNG, ANGPT2, RASSF2, WFIKKN2, KCNG2,
BACE2, IPCEF1, ABHD12B, SIX3, CHRNA1, ALOX15, SULT1A4, CACNG7, RELB, PPP1R1A, LILRB4, ITGB2, PRSS2, ADA2, GNMT, MMEL1, ALDH1L2, CD300C, PRRX2, GJA4, PGBD3, PLA2G4C, TACR2, ASB2, GALR2,
TMEM151A, NHERF4, RIMS4, SRPX2, ZNF423, C1orf21, GFRA1, HSPB8, PPP1R9A, ADORA1, TMEM200A, ATCAY, NSG2, STOX2, CD163, ZFP42, EPHB3, PRELP, PCDHA10, ADRA2B, CD44, IGFBP5, CCL3L3, SYT11, CD200R1L,
LILRA6, OPRM1, MIXL1, H1-6, ERC2, PACRG, SAG, PTH1R, PSG5, LOC388942, TMEM150C, CD200R1, CDHR5, FOSL2, JAG1, MYOF, OR1F2P, TMIGD2, PTAFR, CTH, RASGRF1, GNLY, LRP3, C1QTNF2, DRD2,
SYN2, CCDC110, NAALADL2, XKRX, CALHM1, COL25A1, TPD52, IL1B, EYS, LY6G6D, SERPINE1, CRIP2, CELF4, TREM1, SLC22A13, TTC9B, PLPP3, CDYL2, FLJ21408, GNG13, FAM78B, OPN1SW, SYCP3, NPR3, FITM1,
PLD4, DMGDH, CSH2, CCNP, INHBE, ZNF532, CADPS2, HSD17B2, SLC8A3, CYP2C18, FZD10, SLC26A8, TPO, SEC16B, BICC1, MYO5C, USHBP1, MRO, CD180, HAVCR2, DAB2IP, ZNF365, GPR65, NTRK3, ZNF750,
C1QL2, RGR, CACNA2D1, CATSPERT, TIPE2, PRSS12, GLB1L3, OR51E2, TRHR, SCN4B, ZSCAN4, RGS6, RIPK4, SRL, FSD2, DIO2, LOC100130950, CCL5, B3GNT6, SCN4A, NRCAM, TRIM29, DMKN, RNASE4, KCNV2,
ACSM2B, PROM2, LRRN3, MSRB3, SNORA8, H4C12, CDHR3, ACTL9, GADD45B, MPO, CD48, MTUS2, CACNA1B, GPR156, ADAP2, CLDN10, CALB2, HTRA3, FBXO15, ARG2, HAL, GZMB, PXDN, DTX1, MYCBPAP,
NR1I2, UNC5D, SIGLEC11, DCLK3, GSDMA, SLC22A11, CYP2F1, AHNAK2, WFS1, TBC1D26, ITLN1, OLFML1, MIR17HG, G0S2, FGD3, SPACA3, MAGED4, OR9Q1, CRYBA4, PJVK, OR52B2, RBFOX3, CLEC12A, CTSW, KRT77,
KLK8, LHB, LYPD5, CD74, ABTB2, IL24, ADRA1D, WFDC1, OSBPL1A, LOXL2, KCNQ5, UACA, S1PR1, LILRB3, BARX1, PIWIL3, HPR, ACSL5, ENHO, TENT5B, FLVCR2, ARC, LENEP, IQCN, PSG3,
PYY2, GADD45G, PHOSPHO1, OR2AG2, CDH26, SYCE1L, DAGLA, SSH3, SHD, ARHGAP31, TNC, PHF21B, DLX3, KCNIP3, DNAH6, IGFBP2, MYOT, GRM4, KIF25, FST, ABCG5, BCL2A1, UNC45B, PHLDB2, ZP1,
TDO2, PTPRK, PLA2R1, ADCY1, DRGX, MMP10, GP2, NRXN1, ZFP3, SPATA21, ECT2L, ZNF469, LILRA4, LOC283332, PCDHGA9, SPON1, TRIM26, COL1A2, SIGLEC5, SPINK4, MYO5B, SCARNA13, FSCN2, ITIH4, TNNC2
